Organism: Homo sapiens
Source: Enrichr library LINCS L1000 Chem Pert
Set type: genes differentially expressed after treatment with a drug or compound
Resource: https://clue.io/

Up-regulated or higher (32):
AP1S1 APEH ASRGL1 BTBD2 C2CD5 C5 CBLL1 CCL25 CDHR1 CEP76 CFAP68 COL8A2 CPA4 CUL4B CYP2W1 DRD2 DYNC2LI1 ERLIN1 FBXO9 GRID2 HSD17B11 JUN MAIP1 MISP NPRL3
PREPL PWP1 RBM15B RRP8 SNCA THAP11 TRIM13

Down-regulated or lower (16):
ADAMTS2, AKT1, BCL2, BRAP, CDKN2D, COLGALT2, CREB3L1, CREBBP, HMGCS1, IGFBP1, LMAN1, MTCL1, RASGRF1, RRAGA, SMYD3, SNHG20

Gene list: CPC006 HCC515 24H-BRD-K73261812-10.0
